# CPC010 MCF7 24H-BRD-K92754162-10.0

Organism: Homo sapiens
Source: Enrichr library LINCS L1000 Chem Pert
Set type: genes differentially expressed after treatment with a drug or compound
Resource: https://clue.io/

Up-regulated or higher (34):
- ANKRA2 (ankyrin repeat family A member 2)
- AQP7 (aquaporin 7)
- ARHGAP11A (Rho GTPase activating protein 11A)
- ATXN2L (ataxin 2 like)
- BHLHE40 (basic helix-loop-helix family member e40)
- CACYBP (calcyclin binding protein)
- CCR9 (C-C motif chemokine receptor 9)
- CHP2 (calcineurin like EF-hand protein 2)
- CHRNG (cholinergic receptor nicotinic gamma subunit)
- CLN8 (CLN8 transmembrane ER and ERGIC protein)
- COL4A3 (collagen type IV alpha 3 chain)
- CYB561 (cytochrome b561)
- DPT (dermatopontin)
- DPY19L2P2 (DPY19L2 pseudogene 2)
- EIF1B (eukaryotic translation initiation factor 1B)
- GPC1 (glypican 1)
- HMBS (hydroxymethylbilane synthase)
- IGFBP1 (insulin like growth factor binding protein 1)
- IGFBP2 (insulin like growth factor binding protein 2)
- KLHL26 (kelch like family member 26)
- KNOP1 (lysine rich nucleolar protein 1)
- PECR (peroxisomal trans-2-enoyl-CoA reductase)
- POLR1HASP (POLR1H antisense, pseudogene)
- TCERG1 (transcription elongation regulator 1)
- ZNF839 (zinc finger protein 839)
- ZNF84 (zinc finger protein 84)
- ZNF93 (zinc finger protein 93)
- ZNHIT1 (zinc finger HIT-type containing 1)
- ZP2 (zona pellucida glycoprotein 2)
- ZPBP (zona pellucida binding protein)
- ZSCAN12 (zinc finger and SCAN domain containing 12)
- ZSCAN16 (zinc finger and SCAN domain containing 16)
- ZYX (zyxin)
- ZZEF1 (zinc finger ZZ-type and EF-hand domain containing 1)

Down-regulated or lower (23):
ABCC3, ACOX3, AKAP13, AMACR, AOX1, AURKA, CDC42BPA, CENPN, CLCNKB, CSNK1A1, DSP, FBLN2, HTR5A, INSIG1, KEAP1, KERA, PATJ, PTMA, PTPN21, ZWILCH, ZWINT, ZXDB, ZXDC
